Gene list: Fmr1 KD mouse GSE47150 sample 936
Species: Mus musculus
Database: Enrichr library Gene Perturbations from GEO
Study: GSE47150
Set type: genes differentially expressed after knockdown, knockout, mutation or overexpression of the named gene
Resource: http://www.ncbi.nlm.nih.gov/geo/

Up-regulated or higher (293):
Grp A830039N20Rik Aco2 Aldoa Amph Ank Ap2m1 Aplp1 Arl6ip5 Arpc3 Arxes1 Atp1b3 Atp2a2 Atp2b1 Atp5f1b Atp5f1e Atp6ap2 Atp6v0c Atp6v1a Atp6v1b2 Atp6v1c1 Atp6v1d Atp6v1g2 Atxn7l3b B4galt6
Basp1 BC010981 Bdnf Bex2 Bex3 Cacnb4 Cadps Cadps2 Calm2 Caln1 Camta1 Cap2 Capza2 Ccn2 Ccni Cdc42se2 Cdk16 Cdk8 Celf4 Celf5 Cfap36 Cfl1 Chgb Chmp4b Cnrip1
Col22a1 Cox6c Cpe Cplx2 Cracdl Csde1 Cx3cl1 Cyb5r1 Ddit4 Ddn Diras2 Dnajc7 Dner Dusp1 Dusp6 Dynll1 Dynll2 Eef1a1 Eef1a2 Efhd2 Efr3a Egr1 Eif3c Eif4a2 Eno1b
Enpp5 Ensa Fam171b Fam174a Fam3c Fam81a Fbxl16 Fgf12 Fos Frrs1l Fus Fyn G3bp2 Gars1 Gde1 Gm10269 Gm10335 Gm11847 Gm13363 GM19558 GM20253 Gm2710 Gm4076 Gm6788 Gng4
H2ac18 H2ac23 H2bc13 H2bc4 H3f5 Hars1 Hax1 Hivep2 Hmgn1 Hmgn2-ps1 Hnrnph2 Hnrnpk Hpcal4 Hsd17b12 Hsp90aa1 Hsp90ab1 Hspa8 Icam5 Ids Igfbp2 Inpp5f Iqschfp Itfg1 Itm2c Jazf1
Kif5c Klhl2 Laptm4a Ldha LOC100503721 LOC630855 Lsm11 Ly6h Magee1 Malat1 Map2k4 Mars1 Mcf2l Mcts1 Mdh1 Mdh2 Meg3 Mff Mmd Morf4l1-ps1 Mrfap1 Psap Nap1l2 Nap1l5 Napb
Ndfip1 Ndrg3 Ndrg4 Ndufa1 Ndufa3 Ndufa8 Ndufb7 Ndufc2 Necap1 Nefl Nell2 Nfix Nkiras1 Nlk Nol4 Nop10 Nptn Nrep Nsf Nsmf Ntm Oaz1 Oaz1-ps Ociad2 Olig1
Omg Opcml Oxct1 Pcp4 Pdap1 Pde1a Pfkm Pgk1 Phactr3 Pip4p2 Pitpna Pkia Pkm Pld3 Ppia Ppm1e Ppp1cc Ppp3r1 Prdx1 Prkar1b Prkcb Prkce Prmt1 Prmt8 Prpf19
Psd3 Psmc2 Ptn Purb R3hdm1 Rab3a Rap1b Rem2 Rgs2 Rgs4 Rgs7bp Rheb Cck Rnf7 Rph3a Rpl18a Rpl19 Rpl23a Rpl26 Rpl35 Rpl4 Rplp1 Rps6-ps4 Rrp1 Sbk1
Scarb2 Scg5 Sdhaf4 Selenof Selenow Septin5 Septin7 Septin8 Serpine2 Sgtb Sh3bgrl Sipa1l1 Skp1 Slc24a3 Slc25a4 Slc30a9 Slc4a10 Slc7a5 Snap25 Snap47 Snhg11 Snhg6 Snhg8 Snrpd2 Snrpn
Snx3 Sobp Sptbn2 Stmn4 Stub1 Stxbp1 Sult4a1 Sv2b Syn1 Synpr Tagln3 Tamalin Tceal3 Tfrc Thy1 Tma7 Tmem132a Tmem178 Tmem230 Tmem35a Tmem68 Trappc2 Trappc3 Trim2 Trnp1
Tspan3 Ttc3 Tuba4a Tusc3 Ubb-ps Ube2s Ubxn4 Uqcrb Vdac1 Vgf Vxn Wdr7 Wsb2 Ybx3 Ywhab Ywhae Ywhah Zbtb18

Down-regulated or lower (306):
Gng3, Pcdh19, Pafah1b3, Ftl1, Cox7a2, Qdpr, Gm5526, Dpysl2, Prkar1a, Cd24a, Sumo2, Crip2, Rpl18, Dstn, Stx7, Mfge8, Rpl3, Pgam1, Mt2, Rhou, Sumo1, Tmsb10, Gpi1, Nbea, Rufy3,
Cst3, Actb, Olfm1, Gm13430, Cox6a1, Ctsl, Slc25a5, Slc9a6, Eef1b2, Nrgn, Sesn3, Mt1, Igfbp5, Rtn1, Tecr, Syt16, Negr1, Tuba1a, Acly, Arpp19, Ydjc, Gm16374, Lhx2, Tsc22d1, Mef2c,
Ppdpf, Slc29a4, Dhcr7, Gucy1b1, Gstm1, GM3601, Slc25a1, B830032F12, Cbln1, Efnb3, Rps10, Slc6a7, Uchl1, Ctnnd2, Apoe, Rps19, Ppm1g, Id4, Kctd13, Fxyd6, Rgs17, Cdh11, Hpcal1, Ier3, Atp6v1f,
Ackr1, Fasn, Tmem50b, Arhgdia, Stmn2, Fabp5, Copg2os2, Mpc1, Sqle, Fdft1, Rpl36, Pdxp, Rps15, Csrp2, Dap3, Stmn1, Nr2f1, Rpl10a, Cs, L1cam, Lsm14b, Zyg11b, Lmo1, Vat1, Lrp11,
Cd81, Hk2, Gm10709, Snx17, Rpl32, Spock1, Gstm5, Pip4p1, LOC100044627, Pnma8b, Sparcl1, Ndufb6, Guk1, Mien1, Cyb561, Lmo4, Dctn3, 2310022B05Rik, Myh10, Ftl2-ps, Dynlt1a, Cdipt, Gabarapl2, Tubb2b, Atp1b1,
Rps18-ps6, Enc1, Ap3s1, Tmem256, LOC100503055, Xbp1, Chst1, Scd2, Mapk3, Tcfl5, Cox6b1, Fnbp1l, Gapdh, Txn1, Kif5a, Calb1, Prdx6, Pde2a, Snrpb, Rnf5, Sertm1, Rab6b, Chchd10, Map1b, Ints6,
Resp18, Dpysl3, Emd, Uba52, Ei24, Ubl4a, Marcksl1, Plcxd2, Nnat, Gga2, Bex4, Atp5f1a, Aamp, Rps18, Scamp1, LOC100048552, Cdkn1a, Mvd, Prdx2, Dmxl2, Ndrg1, Tubb2a-ps2, Arpc4, Camk2n1, Serf2,
Dcaf7, Msmo1, Sptan1, Myl6, Rab9b, Ywhaz, Sec23a, Rpl10, Sptssa, Tes, Got1, Pla2g7, Ptma, Pdpn, Gstp1, Cetn3, Bnip3, Tubb3, Nrbp2, Gatm, Gm12508, Rabac1, Gm9790, Idh1, Rprm,
Rab10, Jph4, Crmp1, Hacd1, Hprt1, Gria2, Nwd2, Plxnc1, Wdr1, Adgrb3, Nme2, Fdps, P4hb, Pgp, Klf7, Calb2, Gpx4, Atp1b2, Stard4, Tppp3, Pgm2l1, Gda, Kcnk9, Selenop, St6gal2,
Ndrg2, Abca8a, Slc17a7, Reep1, Bhlhe22, B2m, Sh3bgrl3, Hycc1, Slc22a17, Tenm1, Slc6a15, Rfx3, Gng2, Abhd4, C77370, Rhob, Selenom, Atp5mf, Ccnd2, Acat3, Tubb5, Rpl35a, Gm8225, Scn3b, Pcsk1n,
Jpt1, Acat2, Scpep1, Rps2, Elob, Cotl1, Gtf2e2, Acvr2a, Hmgcs1, Shisa4, Met, Dpysl5, Erg28, Arf1, Atp6ap1, Uqcrc2, Fads1, Bcap31, Eif1b, Elp5, H2-L, Vapa, Hmgb3, Pfn2, Gap43,
Sybu, Clu, Zcchc12, Psmb6, Cdh13, Anapc5, Tafa2, BC094435, Rpl8, Klhdc2, Rap2a, Mapt, Bap1, Syt1, Vopp1, Tceal9, Pttg1, Mgst3, Mmd2, Rpl41, Lamp1, Rnf145, Rps26, Uqcr11, Dbi,
Uqcrfs1, Slc16a2, Sertad4b, Sphkap, Idi1, Tmem50a
